# CRCGN017_MCF10A.WT.HP_24H:B21

Organism: Homo sapiens
Source: Harmonizome dataset Carcinogenome Chemical Perturbation Carcinogenicity Signatures
Set type: small molecule perturbation
Association: gene-small molecule perturbation associations by differential expression of gene following small molecule perturbation
Measurement: gene expression by L1000 assay

1-nitropyrene 11.01 um perturbation at 24 h in MCF10A.WT.HP (Carcinogenome)

Increased expression (13):
- MAMLD1 (mastermind like domain containing 1)
- CXCR4 (C-X-C motif chemokine receptor 4)
- KCTD5 (potassium channel tetramerization domain containing 5)
- TP53BP2 (tumor protein p53 binding protein 2)
- ARID5B (AT-rich interaction domain 5B)
- GPATCH8 (G-patch domain containing 8)
- TCFL5 (transcription factor like 5)
- UGDH (UDP-glucose 6-dehydrogenase)
- CDPF1 (cysteine rich DPF motif domain containing 1)
- FIS1 (fission, mitochondrial 1)
- RGS2 (regulator of G protein signaling 2)
- ADA2 (adenosine deaminase 2)
- CALM2 (calmodulin 2)

Decreased expression (11):
ITGAE CCNB1 NPDC1 P2RX5 NR2F6 ACAA1 COPS7A CLPX TCEA2 HS2ST1 LPCAT3
